Organism: Homo sapiens
Source: Harmonizome dataset CM4AI KOLF21J CRISPRi Gene Perturbation Atlas
Set type: gene perturbation
Association: gene-gene perturbation associations by differential expression of gene A following perturbation of gene B
Measurement: gene expression by RNA-seq

Increased expression (266):
BNIPL, C6orf58, SIGLEC9, SSTR5, SPINT3, SLC5A11, SPRR1B, CXCL2, CXCL1, GADL1, SFTPB, C9orf152, PAX6, CCL5, SLC25A45, PI16, NPPB, CD14, MC4R, IL22RA1, CD160, MBLAC1, HORMAD1, SIRPB2, OR10A2,
PDZD9, UBA7, KCNIP3, RSPH1, SP5, HES2, SPAG8, ZNF804A, KIAA1755, ARSH, TLDC2, FGF8, TPH1, HOXB1, PTGS1, MPL, ACOT12, PARP10, KCNE2, CD69, TTLL8, TMEM82, LGR5, ZNF705A, GNRHR,
MUC21, CRYGB, DIO3, HIGD1B, CIMIP2B, IQCF3, ACSL5, ADRB3, TSPAN1, SPATA22, KCND3, SYT15, ABCB11, GPR83, LRRC71, SHC4, ABCC12, KRT80, ADGRG7, LY6S, SPEGNB, ADAMTSL4-AS2, CFAP73, CPLANE2, PLAAT2,
H3-5, PTH1R, GPX5, CLDN14, CD300LF, PABPC1L2B, FMR1NB, CATSPERH, PCDHA8, PCDHA3, RAB44, IZUMO1, OR2A25, CYP26C1, RAET1G, TMPRSS11A, TNFRSF13B, ARID3C, EDAR, CYP2F1, OLAH, OOSP1, MTMR11, C7orf57, CCR4,
PIWIL1, C1QTNF1, KLRF1, ZAN, TFEC, C1orf162, SLC22A25, WDR87, P2RX7, F2RL3, SPINK9, MAB21L2, POU2AF1, CGB2, KCNN4, IL18, TEKT5, PPP1R14C, GRIN3B, HPX, ARR3, ALAS2, HRCT1, ITGBL1, CCL27,
TSNAXIP1, KRTAP5-11, ARHGAP20, RAB40A, POF1B, RAD51AP2, FBXO40, TTC16, MYLK2, GPR149, PCDHAC2, GPRC6A, WNT10B, C10orf105, TEX29, SLC18A3, GOLGA8N, OR52N4, CYTH4, TCAP, SAMD7, SAMD5, TBX1, EPHA10, ITGA11,
CRYBA1, TH, SCNN1D, NT5C1B, CTSS, CHST2, SCGB1A1, OR13A1, MT1A, GHRH, PSORS1C1, ZC3H11B, ACSM1, ECM1, BANF2, NRGN, POU3F2, SP100, NUTM2A, TOPAZ1, IL12A, MEIG1, ZC2HC1B, C10orf90, PRAM1,
GCM2, OR10G3, PADI1, ANGPTL3, RTN4RL1, DNAAF4, DPPA4, SH3BP4, ASPG, CUZD1, FKRP, EFHC1, GLIPR1, TIMP2, OTUD3, FEM1C, MNAT1, RASAL2, VPS18, TSC1, LHFPL1, ELAPOR1, GEMIN2, DENND4C, KMT5B,
CMKLR1, PCSK4, CAV2, WDR24, MED4, GOLGA6A, IGSF23, BBX, SAFB, LRRC47, RAB11FIP3, LARP1, NOTCH1, CDKL5, ZNF444, ATMIN, YTHDF1, RSRP1, SLC25A48, C19orf12, UNC13B, ECPAS, SLC8A2, UBP1, SERINC2,
ANP32A, TXNDC17, ANKLE2, C6orf62, SCAF4, MACROD1, GSTM3, FXYD6, IFITM2, CBX4, BPNT2, REV3L, POMK, GPATCH2L, SP8, STRIP1, ZNF805, ESR2, ZNF611, TRIM66, ATP9B, HDLBP, ARHGAP19, NMU, RABGAP1,
OPRL1, GDPD5, PDK4, LCP1, KCNA7, ETV2, HPGD, TDRD6, CCNA1, TRIM54, HTR3A, YPEL1, XYLT1, ITPKB, ZNF454, JUN

Decreased expression (122):
ZNF582, MAT1A, CDC7, PKD1L3, GLRA3, KIAA1549L, CFAP70, SLC12A1, CASS4, ISG15, TRMU, MARCKSL1, CACYBP, LPCAT1, TMEM151A, GALR3, CFAP54, SAMD15, C6orf118, NLRP1, CLNK, CBR3, ADAM29, COX8C, TGM2,
DIO1, S100A2, S1PR1, PPARGC1A, HNRNPA1L2, FAM86B2, MID2, HSPB6, PCDHA5, OR2A7, RGPD6, LURAP1L, SLC22A14, SLCO1C1, CLCNKB, FGF16, BCO2, GGTA1, LCT, PCDHGB1, THBD, TAPBPL, MBOAT4, HSD17B13, SLC47A2,
HHIPL1, IL16, ZPBP, IER5L, NTF4, NRARP, SACK1E, WDR53, WASHC1, XRN2, PEX13, TMEM216, PSTPIP1, FBLN5, KCNQ2, THAP11, SMIM24, CYP4V2, TM2D2, GADD45GIP1, CDC50B, SCLY, FDFT1, PAM16, CEP41,
STIMATE, SNUPN, MFSD1, CDK2AP1, TRIM33, ZNF671, GRPEL2, PCSK6, KIAA1958, PSMB6, ADCY6, KCNIP2, EPCAM, HERC2, LMO1, IFNAR2, GLI4, CGAS, ARHGAP22, NTPCR, C3orf52, NOLC1, ANO9, SGMS2, ZNF660,
DERL2, VAMP5, ITPRID2, COA4, RBM8A, AKAP6, NPM1, SPSB1, CCDC186, KIT, DYNC1LI1, ZFTRAF1, TMEM141, SP140L, PAQR3, APC2, PSMD7, RBM47, CLCN3, L3HYPDH, RRP7A, TYMS

Gene set: EPOP
elongin BC and polycomb repressive complex 2 associated protein (NCBI Entrez Gene Database, 100170841)
